Organism: Homo sapiens
Source: Harmonizome dataset CM4AI KOLF21J CRISPRi Gene Perturbation Atlas
Set type: gene perturbation
Association: gene-gene perturbation associations by differential expression of gene A following perturbation of gene B
Measurement: gene expression by RNA-seq

Increased expression (253):
CAPN9, TNFSF13B, TSHZ1, GRAP, NT5C1A, TG, OLFM4, LOX, SIX3, ZNF285, TOPAZ1, FOXN4, FBXO47, DES, LGR5, PRELP, TRIM15, SEL1L2, SNAP91, TUBA4B, PADI2, ACP3, C17orf78, LOC124900192, LRRIQ4,
MOGAT3, ANGPTL8, CRYGA, SPNS2, PLG, ABCG5, RSPO3, SCNN1G, TAS2R1, MFAP4, KCNRG, THEMIS, RFPL3, CYP4F12, SLC39A2, PTK6, CSNK2A3, STYXL2, RNASE6, FGF9, SGCG, PRR29, NFIX, NMUR1, ATP1A4,
CPLX3, ICAM2, MMP27, MNX1, SLC28A2, PITX3, BMP5, WFDC11, NRSN1, ARX, GATA2, GOLGA7B, TMCO2, MAPKAP1, IL31RA, NXPE1, PCDHB10, IFT20, MLANA, ADRB3, ZIC4, CACNA1S, C7, MS4A13, ATP2B3,
S100G, INSRR, ABCA9, HTR3C, TLR2, C1orf162, TMPRSS5, RAET1E, RAX, PDYN, ZNF467, TCHH, PCDHGB3, GPR33, IQCJ, PDZD9, OLIG1, ALX3, OR2A42, CES3, INHBE, SLC6A1, ATP11A, FMO2, SERPINA10,
SLC46A3, TMIGD1, PPBP, ASB17, BCO1, CTAGE9, CPSF4L, CD28, LCN1, C2orf66, PLCD4, ERICH6B, TMEM65, S100A14, LRRC25, ORM2, ARHGAP40, CTXND1, KCNA6, IGIP, MSMP, LCNL1, NYX, DQX1, SLC52A1,
SLC6A12, EGR2, TEX12, KLK6, ZC3H12D, ILDR2, CIROZ, FGR, IZUMO4, GCOM1, ANKRD20A1, TBC1D3I, POU2AF1, PCDHGA3, MUCL1, NUPR1, DAPL1, AGXT2, PRTN3, WASL-DT, ARL13A, GALNT5, SLC36A2, MMP3, RIPK3,
CARNS1, PAQR8, NUTM2D, PLGLB1, PRR15L, CLCA1, VMO1, LAMP5, OPRK1, IFITM10, SDSL, TTC36, SEZ6L, DUSP10, PSMA8, GRAP2, PRAM1, ACSM4, FNDC9, GFI1B, KCNK4, GAS2L2, ABCG8, RNF227, IQCN,
TCEA3, WNT2, CCN6, ZNF835, TEX26, ACSM1, TTC22, TBPL2, ZP1, PLA2G5, LRRC36, NOG, ILF2, CLDN12, C4orf33, TRNT1, FUT9, METTL24, CD164L2, DOK6, TTC23L, AP3S2, PDE4D, CSK, SLC2A2,
GPR19, RSPH10B2, KBTBD6, CD1D, GNG4, ZFYVE1, SUCLG1, RAB25, ARHGAP11B, TUT1, CHST15, CEP15, SNX2, RIOK1, ADCY6, ANK1, SLC4A2, MAP2, ACOT6, BTBD1, IMPACT, IFT74, MAGOH, RXRA, LAS1L,
CNTN1, FERMT2, PCTP, SLC6A6, TENM2, USF2, MYEF2, XPO6, SOD2, HAPLN1, TP53, MAPDA, SLC2A4, FRMD5, ACTR8, ZDHHC13, GSPT1, FBL, PRRT3, FOXO3, PREX2, CTCFL, MYO1E, ATP11B, LEFTY1,
GOLGA4, DDB1, SPRY1

Decreased expression (118):
DOCK10, LRRC69, RADX, KIFC2, ATP6V1H, STK40, LDLRAD4, DDX19A, DENND4B, KCTD11, CHP2, IL17C, FAM199X, DRG2, NAALAD2, GNAZ, PANO1, PPM1M, PRKRIP1, CYB5D1, PHF11, KRIT1, TEX46, PRMT2, PDE11A,
CEBPG, TNFAIP8, COMT, NKTR, NOB1, RGN, MYBPC1, ADH4, HSBP1L1, ARHGAP9, ACSL4, LRRC40, CDAN1, FAM43B, H3C14, PVALEF, B3GNT9, TRIM73, SLC4A9, PRB2, CYP2C8, PCDH8, AKAP14, RGL4, CRB1,
PEA15, MYOCOS, DUSP8, SULT1A2, MEIG1, BAHCC1, C2CD4D, CLEC4C, CAMK2A, TPPP2, NACA2, GABRG1, CD8B, TFAP2A, QSOX1, GP1BA, SLC31A2, SCNN1D, MTHFD2L, GPRC6A, RHOV, CDH22, WASHC1, TTC32, MAFK,
HMGN4, FBXO36, ZNF263, PDE2A, LARS2, EVI5, SLC22A4, C19orf85, LRRC51, FHIP2B, PCDH9, TCL1A, SYNDIG1, CADPS, JAM2, MYRIP, LENG1, KTI12, SUCO, ACBD7, ZC3H15, PHLDA2, CEP55, APCDD1L, ARNT,
BRPF3, PRR3, LBH, DNAJC12, MEGF6, TACC1, ZNF397, GSTK1, FKBP5, AARS2, IFFO1, RNF187, GTF2IRD2, ZNF540, AKR1C1, FAM3A, HIF3A, CREB3

Gene list: HOXA5
homeobox A5. In vertebrates, the genes encoding the class of transcription factors called homeobox genes are found in clusters named A, B, C, and D on four separate chromosomes. Expression of these proteins is spatially and temporally regulated during embryonic development. This gene is part of the A cluster on chromosome 7 and encodes a DNA-binding transcription factor which may regulate gene expression, morphogenesis, and differentiation. Methylation of this gene may result in the loss of its expression and, since the encoded protein upregulates the tumor suppressor p53, this protein may play an important role in tumorigenesis. [provided by RefSeq, Jul 2008] (NCBI Entrez Gene Database, 3202)
